# CRCGN017_MCF10A.TP53.M_24H:G16

Organism: Homo sapiens
Source: Harmonizome dataset Carcinogenome Chemical Perturbation Carcinogenicity Signatures
Set type: small molecule perturbation
Association: gene-small molecule perturbation associations by differential expression of gene following small molecule perturbation
Measurement: gene expression by L1000 assay

sirolimus 10.0 um perturbation at 24 h in MCF10A.TP53.M (Carcinogenome)

Increased expression (50):
- AGR2 (anterior gradient 2, protein disulphide isomerase family member)
- CCP110 (centriolar coiled-coil protein 110)
- RBKS (ribokinase)
- SPAG4 (sperm associated antigen 4)
- SNAP25 (synaptosome associated protein 25)
- P4HA2 (prolyl 4-hydroxylase subunit alpha 2)
- SLC25A14 (solute carrier family 25 member 14)
- HMGA2 (high mobility group AT-hook 2)
- MAMLD1 (mastermind like domain containing 1)
- FHL2 (four and a half LIM domains 2)
- SQSTM1 (sequestosome 1)
- CCNA1 (cyclin A1)
- RELB (RELB proto-oncogene, NF-kB subunit)
- TNIP1 (TNFAIP3 interacting protein 1)
- SCCPDH (saccharopine dehydrogenase (putative))
- DENND2D (DENN domain containing 2D)
- TXNRD1 (thioredoxin reductase 1)
- SNX11 (sorting nexin 11)
- SLC75A1 (solute carrier family 75 member 1)
- PRAF2 (PRA1 domain family member 2)
- IER3 (immediate early response 3)
- NUDT9 (nudix hydrolase 9)
- TSPAN4 (tetraspanin 4)
- GAA (alpha glucosidase)
- NOP53 (NOP53 ribosome biogenesis factor)
- COQ8A (coenzyme Q8A)
- GCLM (glutamate-cysteine ligase modifier subunit)
- POLD4 (DNA polymerase delta 4, accessory subunit)
- GARRE1 (granule associated Rac and RHOG effector 1)
- SERPINE1 (serpin family E member 1)
- MOK (MOK protein kinase)
- RPN1 (ribophorin I)
- KIFBP (kinesin family binding protein)
- ARID4B (AT-rich interaction domain 4B)
- FAH (fumarylacetoacetate hydrolase)
- RRS1 (regulator of ribosome synthesis 1)
- CD3E (CD3 epsilon subunit of T-cell receptor complex)
- CEP170 (centrosomal protein 170)
- GRN (granulin precursor)
- MGST3 (microsomal glutathione S-transferase 3)
- SQOR (sulfide quinone oxidoreductase)
- NDUFV1 (NADH:ubiquinone oxidoreductase core subunit V1)
- LAGE3 (L antigen family member 3)
- CHIC2 (cysteine rich hydrophobic domain 2)
- AXIN1 (axin 1)
- CTSL (cathepsin L)
- CD5L (CD5 molecule like)
- DUSP6 (dual specificity phosphatase 6)
- TM9SF3 (transmembrane 9 superfamily member 3)
- FOSL1 (FOS like 1, AP-1 transcription factor subunit)

Decreased expression (44):
DDIT4, PRR15L, TSC22D3, MSMO1, C2CD5, INSIG1, HACD3, INPP4B, HSPB1, TRIB3, HMGCS1, TOR1B, PCNA, ALDOC, SLC35A1, RGS2, PEX13, TOR1A, ZNF195, CDS2, S100A4, PIK3R3, DNM1L, CHN1, MFN1,
ARFIP2, PRKCD, TOPBP1, CLIC3, EFNA4, NSDHL, EHF, IDH3B, ILK, ANKRD10, LBR, TMEM126B, KLF4, SYNE2, FGL2, YAP1, WDR41, CARS1, PSMD5
